Gene set: Fluvoxamine (maleate)_Hs 766T
Species: Homo sapiens
Database: Harmonizome dataset Tahoe Therapeutics Tahoe 100M Perturbation Atlas
Description: Fluvoxamine (maleate) perturbation in Hs 766T cell line (Tahoe Therapeutics)
Set type: drug perturbation
Association: gene-drug perturbation associations by differential expression of gene following drug perturbation
Measurement: gene expression by RNA-seq

Increased expression (100):
LMO7, HIVEP2, DOK5, MYOF, PCDH1, TXNIP, HSP90AA1, KCNK1, MSN, PLEC, KCNMA1, IFIT2, SLK, FTH1, CDKN2A, PCBP2, AKAP13, KLF5, CD44, ARHGAP21, MACF1, ST3GAL6, CALB1, BCAR3, RNF217,
GRAMD1B, EIF2AK2, ARRDC3, DIAPH1, ZC3HAV1, SYNE2, USP47, RBMS1, EFNB2, RPS6KA3, KMT2C, SRRM2, TPM3, NFATC2, MED13L, DUSP4, ATP2B1, SMURF1, IFI44L, RICTOR, ESYT2, MAP4K4, SLC5A3, TMSB4X, MYH9,
UBA6, ETS2, BHLHE40, DST, IFIT3, DSPP, ATP2B4, PELI2, MN1, BARX2, EEF2, SLC2A3, IRAK2, PEAK1, SERPINE2, CSNK1A1, EHBP1L1, HSP90AB1, ITGA6, SMG1, SMC1A, DENND3, P4HA1, SLC35F3, AHNAK2,
KTN1, MBNL1, KLF3, KDM1A, JAK2, SRRM1, CORO1C, CDCP1, SMC3, ANKH, PTK2, WASL, CHD1, FN1, TCF7L2, RNF145, IFIT1, EIF4G2, BACE2, G3BP1, KAT6A, USP12, CTTN, MEGF6, KCTD12

Decreased expression (100):
- FLNB (filamin B)
- NDRG1 (N-myc downstream regulated 1)
- GAPDH (glyceraldehyde-3-phosphate dehydrogenase)
- HSP90B1 (heat shock protein 90 beta family member 1)
- PHLDB2 (pleckstrin homology like domain family B member 2)
- HSPA5 (heat shock protein family A (Hsp70) member 5)
- TIMP3 (TIMP metallopeptidase inhibitor 3)
- CD55 (CD55 molecule (Cromer blood group))
- LOC112694756 (uncharaterized LOC112694756)
- DPYD (dihydropyrimidine dehydrogenase)
- PTMA (prothymosin alpha)
- IL1RAPL1 (interleukin 1 receptor accessory protein like 1)
- TMSB10 (thymosin beta 10)
- HM13 (histocompatibility minor 13)
- HSPG2 (heparan sulfate proteoglycan 2)
- ARL6IP1 (ARL6 interacting reticulophagy regulator 1)
- SEC31A (SEC31 homolog A, COPII component)
- FSCN1 (fascin actin-bundling protein 1)
- NAMPT (nicotinamide phosphoribosyltransferase)
- HDLBP (high density lipoprotein binding protein)
- SULF1 (sulfatase 1)
- LAMA5 (laminin subunit alpha 5)
- ADAMTS16 (ADAM metallopeptidase with thrombospondin type 1 motif 16)
- GNAS (GNAS complex locus)
- S100A10 (S100 calcium binding protein A10)
- ERC2 (ELKS/RAB6-interacting/CAST family member 2)
- NEK7 (NIMA related kinase 7)
- BCL2L1 (BCL2 like 1)
- PGK1 (phosphoglycerate kinase 1)
- EPB41L1 (erythrocyte membrane protein band 4.1 like 1)
- CLU (clusterin)
- ANXA2 (annexin A2)
- TRIO (trio Rho guanine nucleotide exchange factor)
- MECOM (MDS1 and EVI1 complex locus)
- ITCH (itchy E3 ubiquitin protein ligase)
- MORF4L2 (mortality factor 4 like 2)
- ANKIB1 (ankyrin repeat and IBR domain containing 1)
- EMP1 (epithelial membrane protein 1)
- CBFA2T2 (CBFA2/RUNX1 partner transcriptional co-repressor 2)
- GARS1 (glycyl-tRNA synthetase 1)
- EGR1 (early growth response 1)
- TNS3 (tensin 3)
- LDHA (lactate dehydrogenase A)
- ANKRD11 (ankyrin repeat domain 11)
- CAVIN1 (caveolae associated protein 1)
- CEMIP (cell migration inducing hyaluronidase 1)
- HLA-B (major histocompatibility complex, class I, B)
- THBD (thrombomodulin)
- ANKRD33B (ankyrin repeat domain 33B)
- ARF1 (ARF GTPase 1)
- IARS1 (isoleucyl-tRNA synthetase 1)
- IGF2 (insulin like growth factor 2)
- RIN2 (Ras and Rab interactor 2)
- COPA (coat protein complex I subunit alpha)
- ANLN (anillin, actin binding protein)
- CALU (calumenin)
- P4HB (prolyl 4-hydroxylase subunit beta)
- SDCBP (syndecan binding protein)
- MINDY2 (MINDY lysine 48 deubiquitinase 2)
- RAP1B (RAP1B, member of RAS oncogene family)
- IER3 (immediate early response 3)
- TMEM263 (transmembrane protein 263)
- DUSP6 (dual specificity phosphatase 6)
- LMNA (lamin A/C)
- ENO1 (enolase 1)
- WASF2 (WASP family member 2)
- MON2 (MON2 regulator of endosome-to-Golgi trafficking)
- DLG1 (discs large MAGUK scaffold protein 1)
- ADAMTS6 (ADAM metallopeptidase with thrombospondin type 1 motif 6)
- CMIP (c-Maf inducing protein)
- RBM39 (RNA binding motif protein 39)
- ARF4 (ARF GTPase 4)
- PALLD (palladin, cytoskeletal associated protein)
- ANXA1 (annexin A1)
- N4BP2L2 (NEDD4 binding protein 2 like 2)
- CD99 (CD99 molecule (Xg blood group))
- SRP54 (signal recognition particle 54)
- TPT1 (tumor protein, translationally-controlled 1)
- UFM1 (ubiquitin fold modifier 1)
- COPB1 (coat protein complex I subunit beta 1)
- NCOA3 (nuclear receptor coactivator 3)
- SIPA1L3 (signal induced proliferation associated 1 like 3)
- ZCCHC7 (zinc finger CCHC-type containing 7)
- PKM (pyruvate kinase M1/2)
- DSG2 (desmoglein 2)
- PAN3 (poly(A) specific ribonuclease subunit PAN3)
- ANKRD10 (ankyrin repeat domain 10)
- LDLR (low density lipoprotein receptor)
- RLF (RLF zinc finger)
- FOXO1 (forkhead box O1)
- CDK6 (cyclin dependent kinase 6)
- RPLP1 (ribosomal protein lateral stalk subunit P1)
- ITGA3 (integrin subunit alpha 3)
- SCD (stearoyl-CoA desaturase)
- GLG1 (golgi glycoprotein 1)
- NRG1 (neuregulin 1)
- RPL11 (ribosomal protein L11)
- DDAH1 (dimethylarginine dimethylaminohydrolase 1)
- AP3B1 (adaptor related protein complex 3 subunit beta 1)
- SLC30A7 (solute carrier family 30 member 7)
